# BRD-K86935536

Organism: Homo sapiens
Source: Harmonizome dataset LINCS L1000 CMAP Chemical Perturbation Consensus Signatures
Set type: small molecule perturbation
Association: gene-small molecule associations by differential expression of gene following small molecule perturbation
Measurement: gene expression by L1000 assay

Increased expression (285):
FRMPD4, CDH18, AGL, ASCC3, PRR16, PEX5L, TFR2, CCDC198, LRRC8D, NUDT15, CHRM3, FUT1, PSG3, SLC8A1, TMOD2, SH3TC2, INHBB, TAF1B, PRND, ZMAT3, CLSPN, ATP11B, ATRNL1, SLC38A4, MGAT2,
PSG6, NR1H2, CRISP2, RPS27L, RRP15, GRM7, GAS2, ATXN3L, BMAL2, FCN2, AFDN-DT, EXOSC1, SLCO1B1, OPA3, KNG1, MCF2, AP5M1, OXTR, PTPRG, TSBP1, FBXO24, PLXNC1, CTAG2, PLG, CEP63,
PRR15L, LCMT2, ANGPTL3, TRPC4, FAM13C, KRT23, PDE6H, PSG5, APOBEC3A, MSH4, FCF1, LPA, CAAP1, CCDC91, LECT2, INTS7, KNL1, FGF5, GADD45A, MARCKS, LPAL2, HSD17B1, FEZF2, TRPC3, TRAPPC8,
TENM1, SPG11, NOL10, TBR1, ATP8A2, SNX29P2, GRM8, SEMG1, DELE1, VCPKMT, TIMM17A, AMIGO2, CAPZA1, UFM1, SREK1, EIF3J, CSNK1G3, LATS1, KCNB2, UPB1, STK10, RAN, CDH8, FETUB, DPYS,
ZNF214, STAMBPL1, ZNF613, AADAC, SLC13A4, VHL, SLC4A10, NEK1, GRIK1, SLC17A6, SLAMF7, CHTOP, WWP1, NDUFAF5, IL37, DDX11, BCHE, IVD, TFB2M, CMKLR2, PSORS1C1, TRA2B, BBIP1, PPCDC, WNT3,
MAP4K5, ZNF780B, EIF2S1, CHM, HPR, CYP3A7, ATXN10, ELAVL2, LLPH, ESRRG, DDX18, TES, CFHR4, UMPS, PREX2, PCNA, TSSK2, ZNF354A, GP6, GSDME, SLITRK3, ZNF81, ST8SIA3, APCS, SAGE1,
SUCLA2, PPP1CB, CFAP68, JPH3, AKR1C4, LILRA1, CETN3, ALDH1B1, FAM76A, CCIN, MSX2, HNRNPR, TMA16, ZNF146, PON1, AFM, FGF12, EBI3, PTTG2, TEX12, SPRYD7, ZBTB32, KRTAP9-9, IPO9, HNRNPH3,
TMX1, WARS2, ADGB, ZFP69B, MMACHC, PDHA2, ZNF141, TMEM177, RTRAF, MMP10, EXO5, ZNF674, IL17A, RAPGEF4, TLR7, IMMT, ALG5, PDSS2, TFAP2A, TRIM22, NDUFAF1, ACOXL, ELOVL2, C8G, TNNI3K,
CDH7, RNF32, SEH1L, ZNF549, PWAR5, PHF24, NR1I3, LANCL2, IFNA8, APOF, NOAZFP, IFNA1, TAF2, SSTR1, VTN, PURG, UBA5, RAD21, GLRA3, CCDC144A, B4GALT6, CAMSAP2, NDUFAF4, RYR1, UBXN2B,
BRCA2, MTMR6, TNIP3, CFHR5, CNPY3, SLC34A1, GRAMD2B, SOX14, SPATA31F2P, SCN7A, TUBGCP5, BPNT1, DCHS1, SEMG2, MRPS28, XRCC4, PAX1, TCP11L1, IBTK, ARSJ, CPN2, AGBL3, FRMD8, DNAAF2, ADAM3A,
IL17B, CAMK4, CYP2U1, BICRAL, RDH14, SLC6A1, CNTRL, ALX4, BRDT, SPDL1, TOE1, SUPT7L, ZNF12, ADSL, ELP6, EIF4E, INSL6, MEST, FRMPD1, SNTB1, ASCL2, GALNT8, HAO1, F9, TRIB2,
UQCRB, PSG4, PRM1, SNRPE, ADRA1D, ZC3H7A, LGI1, SKA1, EXTL1, B3GALT2

Decreased expression (210):
TBXA2R, ANO10, SOD1, ST14, CYB561, RAMP1, GALNT12, SEMA4F, NHERF1, SPINT2, ZNF552, ACVR1B, TPPP, WBP1L, RUSC1, MSX1, RAP1GAP, ATP6V0E2, CA8, SULT1A2, GGT5, BCORL1, LMAN2L, TNFSF13, TRAFD1,
TIMM17B, SPTLC2, SLC35A2, PLTP, CRIP1, TCTN1, TINAGL1, FLRT1, ANXA11, PTPRN2, LRRFIP2, FGFR3, DBH, MT4, POU6F1, DLX2, EDA, PLCD1, NMB, DYNLRB1, RALY, SFXN3, PLXNA3, SLC9A5, PCSK1N,
SPACA9, CD9, THTPA, RUNDC3A, CISH, FCGRT, STXBP1, POR, WAS, ASAH1, PHOX2B, HGSNAT, KIF1B, F13A1, PRDM2, CFAP70, ARHGAP17, CD1C, AHCYL2, SIK3, CORO1B, MAPK13, AMFR, PARP12, PPP2R5D,
SULT1A1, CIB1, RPL34, BTRC, LTA4H, C2CD2L, MT1F, ZFHX2, RAD9A, CD209, BCR, GALNS, FIG4, KCNQ3, FAXDC2, MX2, APLP2, TBX19, DHTKD1, CBFA2T2, PALM, GAL, HIF3A, STARD8, MARCHF2,
ADCY8, EGLN1, GJA4, MAOA, TMEM164, FAM117A, TRAPPC6A, FUCA1, TCL6, TCL1B, CHMP1A, UNC5B, DGKD, PNMA2, RPL13A, SIK2, WDR37, NALF2, TM7SF2, CETN2, UCHL1, MED9, TMBIM6, AQP1, STAU1,
FGD6, SLC26A10P, MXRA7, ARHGEF4, ZNF467, PRLR, NSG2, PDK3, CHIA, CCL2, ZNF862, PRKACB, RETN, GLA, NHLH1, MAP4, LAMA3, GLB1L2, ADRB3, TCTN2, VPS4A, CD180, ZBTB39, SYT2, PHYHIP,
CPNE1, ECE2, ZNF767P, CCL13, WIF1, MAPK3, RHAG, CPD, CARS2, ADTRP, SIAH2, MAN2B2, EFHC2, TGFA, GYS1, ALDH2, ARHGEF7, PRKCB, DNM3, TPSAB1, KDM2A, TRH, WHRN, SNTA1, ZNF506,
GNAZ, RAB4B, DCTN3, PPP1CA, EPHX1, KYAT1, SEMA6D, UBE2L6, TP53I11, YIPF1, CLSTN1, ATP6V0A1, CTNNBIP1, CD1A, TUBA1A, VWA5A, ACE, TSNAXIP1, FZD5, CRAT, PRR13, PIGT, ATP6V1F, CAMP, LY9,
ADCK2, CPEB1, TRAPPC9, WDR19, CS, TRANK1, CYBRD1, CALCOCO2, LAMP1, ZFP36L2
